# Nevirapine_NCI-H2030

Organism: Homo sapiens
Source: Harmonizome dataset Tahoe Therapeutics Tahoe 100M Perturbation Atlas
Set type: drug perturbation
Association: gene-drug perturbation associations by differential expression of gene following drug perturbation
Measurement: gene expression by RNA-seq

Nevirapine perturbation in NCI-H2030 cell line (Tahoe Therapeutics)

Increased expression (100):
- HSP90AB1 (heat shock protein 90 alpha family class B member 1)
- RPS4Y1 (ribosomal protein S4 Y-linked 1)
- HNRNPA2B1 (heterogeneous nuclear ribonucleoprotein A2/B1)
- TPM3 (tropomyosin 3)
- HSP90AA1 (heat shock protein 90 alpha family class A member 1)
- LDHA (lactate dehydrogenase A)
- RPL3 (ribosomal protein L3)
- DYNC1H1 (dynein cytoplasmic 1 heavy chain 1)
- HSPA8 (heat shock protein family A (Hsp70) member 8)
- NPM1 (nucleophosmin 1)
- EEF2 (eukaryotic translation elongation factor 2)
- PLEC (plectin)
- HNRNPH1 (heterogeneous nuclear ribonucleoprotein H1)
- ERRFI1 (ERBB receptor feedback inhibitor 1)
- RPL23 (ribosomal protein L23)
- SPTBN1 (spectrin beta, non-erythrocytic 1)
- NQO1 (NAD(P)H quinone dehydrogenase 1)
- CRIM1 (cysteine rich transmembrane BMP regulator 1)
- SAMD4A (sterile alpha motif domain containing 4A)
- ROBO2 (roundabout guidance receptor 2)
- TRIO (trio Rho guanine nucleotide exchange factor)
- CCDC200 (coiled-coil domain containing 200)
- XRCC5 (X-ray repair cross complementing 5)
- HSP90B1 (heat shock protein 90 beta family member 1)
- HSPA5 (heat shock protein family A (Hsp70) member 5)
- MYOF (myoferlin)
- HNRNPH3 (heterogeneous nuclear ribonucleoprotein H3)
- LPP (LIM domain containing preferred translocation partner in lipoma)
- MYH9 (myosin heavy chain 9)
- PPP1R15A (protein phosphatase 1 regulatory subunit 15A)
- KDM3A (lysine demethylase 3A)
- FMNL2 (formin like 2)
- FLNA (filamin A)
- SYNCRIP (synaptotagmin binding cytoplasmic RNA interacting protein)
- HNRNPU (heterogeneous nuclear ribonucleoprotein U)
- HNRNPC (heterogeneous nuclear ribonucleoprotein C)
- ERBIN (erbb2 interacting protein)
- DNAJC5 (DnaJ heat shock protein family (Hsp40) member C5)
- SAFB2 (scaffold attachment factor B2)
- DDIT4 (DNA damage inducible transcript 4)
- RPL13A (ribosomal protein L13a)
- ADGRG6 (adhesion G protein-coupled receptor G6)
- RPS3 (ribosomal protein S3)
- APP (amyloid beta precursor protein)
- RBM8A (RNA binding motif protein 8A)
- CCT5 (chaperonin containing TCP1 subunit 5)
- HYOU1 (hypoxia up-regulated 1)
- GJA1 (gap junction protein alpha 1)
- EIF3I (eukaryotic translation initiation factor 3 subunit I)
- HNRNPA1 (heterogeneous nuclear ribonucleoprotein A1)
- SREK1 (splicing regulatory glutamic acid and lysine rich protein 1)
- AHNAK (AHNAK nucleoprotein)
- RPS7 (ribosomal protein S7)
- CCNY (cyclin Y)
- NARS1 (asparaginyl-tRNA synthetase 1)
- TAF15 (TATA-box binding protein associated factor 15)
- UBR5 (ubiquitin protein ligase E3 component n-recognin 5)
- GNAI1 (G protein subunit alpha i1)
- CAVIN1 (caveolae associated protein 1)
- HNRNPA3 (heterogeneous nuclear ribonucleoprotein A3)
- EIF3E (eukaryotic translation initiation factor 3 subunit E)
- OAZ1 (ornithine decarboxylase antizyme 1)
- RPL4 (ribosomal protein L4)
- BZW1 (basic leucine zipper and W2 domains 1)
- HMGB2 (high mobility group box 2)
- EEF1G (eukaryotic translation elongation factor 1 gamma)
- DYRK1A (dual specificity tyrosine phosphorylation regulated kinase 1A)
- PRR16 (proline rich 16)
- STAG2 (STAG2 cohesin complex component)
- ARHGAP29 (Rho GTPase activating protein 29)
- SUPT5H (SPT5 homolog, DSIF elongation factor subunit)
- RYK (receptor like tyrosine kinase)
- TIAL1 (TIA1 cytotoxic granule associated RNA binding protein like 1)
- ILF3 (interleukin enhancer binding factor 3)
- MOK (MOK protein kinase)
- BRWD1 (bromodomain and WD repeat domain containing 1)
- SLTM (SAFB like transcription modulator)
- YBX1 (Y-box binding protein 1)
- TMSB4X (thymosin beta 4 X-linked)
- HIVEP2 (HIVEP zinc finger 2)
- RPL10A (ribosomal protein L10a)
- EIF4G1 (eukaryotic translation initiation factor 4 gamma 1)
- CCL2 (C-C motif chemokine ligand 2)
- YWHAE (tyrosine 3-monooxygenase/tryptophan 5-monooxygenase activation protein epsilon)
- AHR (aryl hydrocarbon receptor)
- EEF1A1 (eukaryotic translation elongation factor 1 alpha 1)
- PRKDC (protein kinase, DNA-activated, catalytic subunit)
- ANP32A (acidic nuclear phosphoprotein 32 family member A)
- SUN1 (Sad1 and UNC84 domain containing 1)
- NAP1L1 (nucleosome assembly protein 1 like 1)
- RPL41 (ribosomal protein L41)
- ASPH (aspartate beta-hydroxylase)
- SOD2 (superoxide dismutase 2)
- SSRP1 (structure specific recognition protein 1)
- ACADVL (acyl-CoA dehydrogenase very long chain)
- PRRC2A (proline rich coiled-coil 2A)
- TBL1XR1 (TBL1X/Y related 1)
- DDX3X (DEAD-box helicase 3 X-linked)
- LARS1 (leucyl-tRNA synthetase 1)
- SNRNP200 (small nuclear ribonucleoprotein U5 subunit 200)

Decreased expression (100):
- GAPDH (glyceraldehyde-3-phosphate dehydrogenase)
- MT2A (metallothionein 2A)
- GRAMD1B (GRAM domain containing 1B)
- VIM (vimentin)
- FTH1 (ferritin heavy chain 1)
- IGF2 (insulin like growth factor 2)
- TMSB10 (thymosin beta 10)
- TM4SF1 (transmembrane 4 L six family member 1)
- ACTG1 (actin gamma 1)
- PDE4D (phosphodiesterase 4D)
- PABPC1 (poly(A) binding protein cytoplasmic 1)
- PITPNC1 (phosphatidylinositol transfer protein cytoplasmic 1)
- PM20D1 (peptidase M20 domain containing 1)
- FTL (ferritin light chain)
- POTEF (POTE ankyrin domain family member F)
- EIF1 (eukaryotic translation initiation factor 1)
- RPLP1 (ribosomal protein lateral stalk subunit P1)
- TXNRD1 (thioredoxin reductase 1)
- RPS29 (ribosomal protein S29)
- PFN1 (profilin 1)
- HLA-B (major histocompatibility complex, class I, B)
- P4HB (prolyl 4-hydroxylase subunit beta)
- LOC102724023 (glutamine amidotransferase class 1 domain containing 3B)
- RPS21 (ribosomal protein S21)
- S100A6 (S100 calcium binding protein A6)
- S100A10 (S100 calcium binding protein A10)
- AKAP12 (A-kinase anchoring protein 12)
- BASP1 (brain abundant membrane attached signal protein 1)
- RPS15 (ribosomal protein S15)
- OSMR (oncostatin M receptor)
- STC1 (stanniocalcin 1)
- EGR1 (early growth response 1)
- MAP1LC3B (microtubule associated protein 1 light chain 3 beta)
- RPS8 (ribosomal protein S8)
- SEMA3C (semaphorin 3C)
- SVIL (supervillin)
- PYGL (glycogen phosphorylase L)
- RTN4 (reticulon 4)
- RPL28 (ribosomal protein L28)
- RPS11 (ribosomal protein S11)
- IL6 (interleukin 6)
- RPL8 (ribosomal protein L8)
- IGFBP3 (insulin like growth factor binding protein 3)
- RPS23 (ribosomal protein S23)
- ERO1A (endoplasmic reticulum oxidoreductase 1 alpha)
- MAP1B (microtubule associated protein 1B)
- RPS6 (ribosomal protein S6)
- RPS19 (ribosomal protein S19)
- TRMT112 (tRNA methyltransferase activator subunit 11-2)
- CITED2 (Cbp/p300 interacting transactivator with ED-rich tail 2)
- ITGA2 (integrin subunit alpha 2)
- GLG1 (golgi glycoprotein 1)
- ASTN2 (astrotactin 2)
- ATP5F1B (ATP synthase F1 subunit beta)
- RPL31 (ribosomal protein L31)
- DEK (DEK proto-oncogene)
- ASH1L (ASH1 like histone lysine methyltransferase)
- NNMT (nicotinamide N-methyltransferase)
- MAP3K20 (mitogen-activated protein kinase kinase kinase 20)
- FNDC3B (fibronectin type III domain containing 3B)
- TFPI2 (tissue factor pathway inhibitor 2)
- SLC38A2 (solute carrier family 38 member 2)
- UBC (ubiquitin C)
- RPS5 (ribosomal protein S5)
- SRGN (serglycin)
- PHLDA1 (pleckstrin homology like domain family A member 1)
- MAP3K2 (mitogen-activated protein kinase kinase kinase 2)
- RPS10 (ribosomal protein S10)
- PTP4A1 (protein tyrosine phosphatase 4A1)
- BIRC3 (baculoviral IAP repeat containing 3)
- HSPB1 (heat shock protein family B (small) member 1)
- DOCK4 (dedicator of cytokinesis 4)
- COXFA4L3 (cytochrome c oxidase associated subunit FA4L3)
- IGFBP4 (insulin like growth factor binding protein 4)
- NRG1 (neuregulin 1)
- NFAT5 (nuclear factor of activated T cells 5)
- NPC1 (NPC intracellular cholesterol transporter 1)
- FGB (fibrinogen beta chain)
- S100A11 (S100 calcium binding protein A11)
- SOX4 (SRY-box transcription factor 4)
- ATP5F1E (ATP synthase F1 subunit epsilon)
- VMP1 (vacuole membrane protein 1)
- PPIB (peptidylprolyl isomerase B)
- KLF6 (KLF transcription factor 6)
- LANCL1 (LanC like glutathione S-transferase 1)
- SIPA1L1 (signal induced proliferation associated 1 like 1)
- KPNB1 (karyopherin subunit beta 1)
- RPL32 (ribosomal protein L32)
- NDUFB3 (NADH:ubiquinone oxidoreductase subunit B3)
- ANKRD12 (ankyrin repeat domain 12)
- CD44 (CD44 molecule (IN blood group))
- TNFAIP8 (TNF alpha induced protein 8)
- LRP10 (LDL receptor related protein 10)
- DDX24 (DEAD-box helicase 24)
- POLR2A (RNA polymerase II subunit A)
- TOP2A (DNA topoisomerase II alpha)
- CCL5 (C-C motif chemokine ligand 5)
- HMGA1 (high mobility group AT-hook 1)
- TMOD3 (tropomodulin 3)
- DNAJC1 (DnaJ heat shock protein family (Hsp40) member C1)
